Organism: Homo sapiens
Source: Enrichr library LINCS L1000 Chem Pert
Set type: genes differentially expressed after treatment with a drug or compound
Resource: https://clue.io/

Up-regulated or higher (45):
ADK AFF1 ARHGEF7 BECN1 C11orf71 CACNB2 CCNC CD24 CDH3 CEP104 CHML COMMD8 COPS7B CPOX CSK CTTN CXCR5 EGF FAS FERMT2 GAP43 GBE1 GMNN HSPG2 HUS1
KLHDC8A LPAL2 MACROH2A1 MAP3K7 MLEC MSX1 NPAS2 OXA1L PDX1 PGM5 PRCP PRSS23 PSG3 SCYL3 SPICE1 SRCAP SYNRG TAF6 TJAP1 TM4SF1

Down-regulated or lower (40):
- COLGALT2 (collagen beta(1-O)galactosyltransferase 2)
- ALPG (alkaline phosphatase, germ cell)
- CCND3 (cyclin D3)
- ST3GAL6 (ST3 beta-galactoside alpha-2,3-sialyltransferase 6)
- NALF2 (NALCN channel auxiliary factor 2)
- ABCC3 (ATP binding cassette subfamily C member 3)
- GNG5 (G protein subunit gamma 5)
- UTP14A (UTP14A small subunit processome component)
- CD164 (CD164 molecule)
- DCAF16 (DDB1 and CUL4 associated factor 16)
- APBA1 (amyloid beta precursor protein binding family A member 1)
- BANK1 (B cell scaffold protein with ankyrin repeats 1)
- BCLAF1 (BCL2 associated transcription factor 1)
- NPR2 (natriuretic peptide receptor 2)
- HCG4 (HLA complex group 4)
- ABCE1 (ATP binding cassette subfamily E member 1)
- PMPCA (peptidase, mitochondrial processing subunit alpha)
- ATP2A3 (ATPase sarcoplasmic/endoplasmic reticulum Ca2+ transporting 3)
- CLEC1B (C-type lectin domain family 1 member B)
- FKBP14 (FKBP prolyl isomerase 14)
- AMZ2 (archaelysin family metallopeptidase 2)
- NR2F6 (nuclear receptor subfamily 2 group F member 6)
- ARHGAP35 (Rho GTPase activating protein 35)
- ANKRA2 (ankyrin repeat family A member 2)
- ITGB3 (integrin subunit beta 3)
- CDC27 (cell division cycle 27)
- LPAR2 (lysophosphatidic acid receptor 2)
- CDC5L (cell division cycle 5 like)
- DKFZP434A062 (uncharacterized LOC26102)
- ACSBG1 (acyl-CoA synthetase bubblegum family member 1)
- FASTKD1 (FASTK mitochondrial RNA regulator 1)
- CCNF (cyclin F)
- ESS2 (ess-2 spliceosome associated protein)
- MROH9 (maestro heat like repeat family member 9)
- PIN1 (peptidylprolyl cis/trans isomerase, NIMA-interacting 1)
- PNLIPRP2 (pancreatic lipase related protein 2 (gene/pseudogene))
- DNAJC9 (DnaJ heat shock protein family (Hsp40) member C9)
- ASGR2 (asialoglycoprotein receptor 2)
- VCL (vinculin)
- RARB (retinoic acid receptor beta)

Gene list: CPC013 NPC 24H-BRD-K22322324-10.0
